Gene list: Gata1-Regulated Erythroleukemia Experiement Bone-Marrow GSE136809 1
Species: Mus musculus
Database: Enrichr library RNAseq Automatic GEO Signatures Mouse
Study: GSE136809
Set type: genes differentially expressed between conditions of a GEO RNA-seq study

Up-regulated or higher (250):
A930018M24Rik, Abcb9, Acy3, Adam3, Adamts20, Adamtsl3, Adarb2, Adgrf3, Ahcy, Aire, Ajm1, Akap6, Akr1c12, Alpk3, Amhr2, Amph, Angptl2, Ankrd13b, Apobec2, Apoc1, Arg1, Arhgap40, Arhgef5, Art1, Art5,
Arxes2, Auh, Azin2, B3gnt3, BC100530, BC117090, Bcam, Bop1, Btnl9, Bzw2, C920009B18Rik, Cacnb2, Camk2a, Camk4, Capn3, Cc2d2a, Ccdc116, Ccdc154, Ccdc40, Ccm2l, Cd200r2, Cdcp2, Ceacam-ps1, Cfap57, Chchd7,
Chrm4, Clcnkb, Cntnap1, Commd10, Cped1, Cspg4, Cst7, Csta2, Csta3, Cstdc4, Dapk1, Dlk2, Dmc1, Dtd1, Egr4, Eno2, Enox1, Epcip, Erbb3, Ergic1, Espnl, Exoc3l, F10, F2, F2rl3,
Fads6, Fah, Fasn, Fbxo41, Fgf13, Fgf18, Fgf2, Fitm1, Fmr1nb, Fntb, Fuom, Gas2l2, Ggt7, Gls2, Glt1d1, Gpr15lg, H1f0, Habp2, Hexim2, Hgfac, Hic1, Hif3a, Hnf4a, Hoxa1, Hsd17b14,
Icos, Igfals, Igfbp6, Ighe, Il12rb1, Il13, Il17rc, Il1rl2, Irf6, Itgb4, Kank3, Kcnf1, Kctd15, Laptm4b, Lgals7, Lin28b, Lmbr1, Lmod3, Lrtm2, Lzts2, Magea13, Mfng, Mlf1, Mmp23, Msl3l2,
Mst1, Mthfd1l, Myh3, Myo15b, Myo7a, Nab2, Nebl, Nefh, Nme9, Nos1, Noxa1, Npepl1, Nrap, Nrg4, Nrn1, Nsg1, Nt5c3b, Ntf5, Nxf7, Oosp1, Pbx3, Pcbd1, Pcbp4, Pcdh7, Pcdhgc3,
Pcgf2, Pdcd1, Pde1c, Pdk1, Pdzd2, Peg12, Pheta2, Phgdh, Pitpnm2, Pkd1l2, Plag1, Plekha7, Plekhn1, Plpp7, Plxnb1, Plxnb3, Podnl1, Prcd, Prdm5, Prkch, Prss41, Prss8, Ptgds, Ptgr3, Ptk7,
Ptprk, Pyroxd2, Qprt, Qrfp, Ranbp17, Rapsn, Rasd1, Renbp, Retsat, Rln3, Rnase10, Rnf208, Rps6ka6, Rtkn, Ryr3, Serpinf1, Sgce, Slc23a4, Slc29a4, Slc2a9, Slc32a1, Slc35g3, Slc44a4, Slc4a5, Slc52a2,
Smim40-ps, Smyd2, Speg, Spock2, St14, Stap2, Stc2, Stfa1, Stfa2, Stfa2l1, Stfa3, Stkld1, Ston1, Sva, Tbc1d16, Tbx4, Tcf7, Tcf7l1, Tcp11x2, Tex14, Tfpi, Tmco4, Tmprss11e, Tmt1b, Tnfrsf18,
Tnp2, Tns2, Top1mt, Tox2, Trgc2, Trgv2, Trim13, Trim46, Trim66, Trpm6, Tsga10ip, Tulp2, Unc5cl, Unc80, Vdr, Vill, Wfikkn2, Wnt8a, Xkr7, Xlr4a, Xlr4b, Xlr4c, Zdhhc2, Zfp580, Zfp827

Down-regulated or lower (250):
Acsl6, Adamts14, Adamts7, Adgrg6, Adtrp, Afdn, Akap12, Akap17b, Aldh1a7, Apbb1, Aplnr, Arhgap24, Arhgap29, Arl4c, Arsi, Arvcf, Atp1b1, Axl, B3galnt1, Bach2, Bag3, Bcl7a, Bend4, Blk, Blnk,
Bmal1, Bmpr1a, Btg1, Cacna1e, Cacna1g, Cacna2d1, Cadm1, Ccdc71l, Ccl5, Cd200r3, Cd24a, Cd38, Cd72, Cd8a, Cdh1, Cecr2, Chi3l1, Chst3, Cldn1, Col27a1, Col5a1, Col5a3, Cplx2, Cracdl, Cystm1,
Dapk2, Ddah2, Dmpk, Dnah6, Dnajc12, Dtx1, Dusp23, Dusp9, Ear6, Ebf1, Ednra, Egfl6, Ehd2, Enpep, Entrep2, Eomes, Ephb2, Fcer1a, Fcmr, Fcrl6, Fcrla, Ffar1, Fgf3, Fkbp9, Fmn2,
Fn1, Fndc9, Foxo1, Fxyd6, Fyb2, Fzd7, Gfra1, Gja1, Gm12057, Gm5150, Gm8091, Gm8848, Gpat3, Gpc4, Gpr12, Gpr27, Gstk1, Gzmb, Hes1, Heyl, Hopx, Hoxb3, Hoxb4, Hpgd, Hspa12a,
Ier5, Igha, Ighg2c, Ighv1-14, Ighv1-81, Ighv1-83, Ighv11-2, Ighv7-1, Ighv8-10, Igkv1-122, Igkv1-133, Igkv1-135, Igkv14-126, Igkv17-121, Igkv2-137, Igkv6-14, Igkv6-17, Igkv6-23, Igkv8-16, Igkv9-124, Igll1, Igsf3, Igsf9, Il1rn, Il2ra,
Il3ra, Islr2, Itga9, Kcnj10, Khdrbs3, Klhl14, Klk1b27, Klra17, Klra4, Klra6, Klra7, Klra8, Klra9, Klrc1, Klrc2, Klre1, Klri2, Krt18, Lamc1, Lca5, Ldhb, Lgr5, Lig4, Lima1, Lmo1,
Ly6a2, Ly6g, Lynx1, Maged1, Magee2, Marcks, Mfap3l, Mgll, Ms4a2, Msantd3, Mturn, Mybpc2, Myl4, Myzap, Ncr1, Nectin1, Niban3, Nrarp, Nuak1, Nudt4, Otud1, Pafah1b3, Pax5, Pcp4l1, Perp,
Pid1, Pkdcc, Plekhg1, Ppic, Ppm1e, Prf1, Prkcb, Prkce, Prkcg, Ptms, Rag1, Rag2, Ralgps2, Rasgef1b, Rbm24, Ren1, Ret, Retnlg, Rnase6, Rnd3, Rora, RP24-176A1.3, Rragd, Rsph9, Rspo1,
Rtl6, Rtn1, Sbk1, Cd36, Scn4b, Sdc1, Sertad4, Sgk1, Sh3tc2, Shank2, Shisa8, Skint3, Slamf9, Slc22a12, Slc44a1, Slc46a1, Smtnl2, Sncaip, Snn, Sox12, Sox4, Spib, Steap4, Sulf2, Tac2,
Tbc1d9, Tceal3, Them7, Tmcc3, Tmem132e, Tmem51, Tmem98, Tnfrsf13c, Tnfrsf19, Tspan13, Tubb2b, Uaca, Uchl1, Ugt8a, Upp1, Ust, Vnn3, Vpreb1a, Vpreb3, Xcl1, Zbtb8a, Zcchc24, Zcchc3, Zfp354b, Zfp703
